Organism: Homo sapiens
Source: Harmonizome dataset Carcinogenome Chemical Perturbation Carcinogenicity Signatures
Set type: small molecule perturbation
Association: gene-small molecule perturbation associations by differential expression of gene following small molecule perturbation
Measurement: gene expression by L1000 assay

Increased expression (31):
- E2F2 (E2F transcription factor 2)
- KCNK1 (potassium two pore domain channel subfamily K member 1)
- DYNLT3 (dynein light chain Tctex-type 3)
- EPHB2 (EPH receptor B2)
- PNKP (polynucleotide kinase 3'-phosphatase)
- CHAC1 (ChaC glutathione specific gamma-glutamylcyclotransferase 1)
- DNMT3A (DNA methyltransferase 3 alpha)
- PEX11A (peroxisomal biogenesis factor 11 alpha)
- NMU (neuromedin U)
- SNAP25 (synaptosome associated protein 25)
- LOC122526780 (uncharacterized LOC122526780)
- CSK (C-terminal Src kinase)
- GPER1 (G protein-coupled estrogen receptor 1)
- H2BC12 (H2B clustered histone 12)
- ZNF589 (zinc finger protein 589)
- MAST2 (microtubule associated serine/threonine kinase 2)
- ABCC5 (ATP binding cassette subfamily C member 5)
- CARMIL1 (capping protein regulator and myosin 1 linker 1)
- TIMM22 (translocase of inner mitochondrial membrane 22)
- EPN2 (epsin 2)
- CLPX (caseinolytic mitochondrial matrix peptidase chaperone subunit X)
- PRR15L (proline rich 15 like)
- FBXO17 (F-box protein 17)
- P4HTM (prolyl 4-hydroxylase, transmembrane)
- SIRT3 (sirtuin 3)
- SHC3 (SHC adaptor protein 3)
- NOSIP (nitric oxide synthase interacting protein)
- BRINP2 (BMP/retinoic acid inducible neural specific 2)
- FXYD1 (FXYD domain containing ion transport regulator 1)
- FZD8 (frizzled class receptor 8)
- HSPBP1 (HSPA (Hsp70) binding protein 1)

Decreased expression (18):
- CDKN1B (cyclin dependent kinase inhibitor 1B)
- UBE3C (ubiquitin protein ligase E3C)
- MRPS2 (mitochondrial ribosomal protein S2)
- DNM1L (dynamin 1L)
- FGFR4 (fibroblast growth factor receptor 4)
- RFC2 (replication factor C subunit 2)
- SNX11 (sorting nexin 11)
- CHMP4B (charged multivesicular body protein 4B)
- EFHD1 (EF-hand domain family member D1)
- ST6GALNAC2 (ST6 N-acetylgalactosaminide alpha-2,6-sialyltransferase 2)
- TM9SF3 (transmembrane 9 superfamily member 3)
- PCNA (proliferating cell nuclear antigen)
- LDHD (lactate dehydrogenase D)
- PDHX (pyruvate dehydrogenase complex component X)
- RPS4Y1 (ribosomal protein S4 Y-linked 1)
- ANKRD10 (ankyrin repeat domain 10)
- MAPK13 (mitogen-activated protein kinase 13)
- TLCD3A (TLC domain containing 3A)

Set: CRCGN012_HEPG2_24H:D15
phenol 9.7 um perturbation at 24 h in HEPG2 (Carcinogenome)
